Organism: Homo sapiens
Source: Enrichr library RummaGEO DrugPerturbations 2025
Set type: genes differentially expressed after treatment with a drug or compound
Resource: https://rummageo.com/

Up-regulated or higher (71):
ZDBF2 GPRIN2 EGLN3 NAV2 IRF6 NRCAM C1D ATRN KIF3A RB1CC1 SERINC3 SEC31A POFUT2 DAB2 TMUB2 ITPR2 COL6A2 PRRG1 ADAMTS15 LGR5 KIAA1549 CYB5R1 GPX8 FMNL2 TMOD2
ITGAV ATP9A PGRMC2 PCSK6 SMIM29 SIDT2 TTC17 ZNF862 SH3BGRL CFAP206 LRRN2 PTPRM MAPKBP1 CRMP1 RHOU CEP170 ZDHHC8 HERC1 DDX6 PBXIP1 FAT4 GNPTAB ITGB6 BLTP1 COL16A1
GABARAPL1 HPS5 JMY CTSF RAB40B ARHGAP5 SACS NFIX TBCEL KIAA0319L ABHD4 DRAM1 ADGRA3 SARAF OLR1 CYBRD1 P3H2 CANX DLGAP4 RAI2 GARRE1

Down-regulated or lower (76):
EEF1B2, RREB1, CBX3, CD68, S100A2, SMC3, EWSR1, MRPL53, ERBB3, GPSM2, MGAM, STRIP2, MVP, UTP20, SFTA2, DNAJC21, CTSC, B3GNT3, BTN3A3, HAS3, PSMC1, LBR, TOMM6, VPS52, LRPPRC,
NCCRP1, SPRR3, MAPK13, EZH2, RAPGEF5, RPS27A, HNRNPA3, INIP, GRHL1, HNRNPA1, PNPT1, NRP1, DHRS9, SH3PXD2A, DOCK9, KRT6A, SEMA3A, SMARCA4, SRSF1, OSGEP, HOOK2, GCHFR, SLPI, ATP5F1A, AGR2,
MPP3, PTPRH, SYNCRIP, MAT2A, NPC2, FUS, NOTCH3, PLS1, APEX1, BRD2, MBOAT1, FBP1, FOXA1, MYB, IGFL2, PAX9, MPP7, C11orf98, TMEM53, TAOK3, TXNDC17, DEK, HSBP1, YWHAE, S100A14,
HS6ST2

Gene list: GSE193258,GSE193259 2 V 13 OSIMERTINIB HUMAN
Study: GSE193258, GSE193259
